4,5-dianilinophthalimide-624
Homo sapiens, Harmonizome dataset CMAP Signatures of Differentially Expressed Genes for Small Molecules

Set type: small molecule perturbation
Association: gene-small molecule associations by differential expression of gene following small molecule perturbation
Measurement: gene expression by microarray

Increased expression (98):
- ACOT8 (acyl-CoA thioesterase 8)
- ACOX1 (acyl-CoA oxidase 1)
- AGPAT2 (1-acylglycerol-3-phosphate O-acyltransferase 2)
- ALG12 (ALG12 alpha-1,6-mannosyltransferase)
- ANXA2P3 (annexin A2 pseudogene 3)
- ARTN (artemin)
- ASAH1 (N-acylsphingosine amidohydrolase 1)
- ASF1A (anti-silencing function 1A histone chaperone)
- ATG4B (autophagy related 4B cysteine peptidase)
- ATPAF2 (ATP synthase mitochondrial F1 complex assembly factor 2)
- B3GALT4 (beta-1,3-galactosyltransferase 4)
- B3GNT2 (UDP-GlcNAc:betaGal beta-1,3-N-acetylglucosaminyltransferase 2)
- BBC3 (BCL2 binding component 3)
- BRCC3 (BRCA1/BRCA2-containing complex subunit 3)
- BRD1 (bromodomain containing 1)
- BSDC1 (BSD domain containing 1)
- CAMSAP1 (calmodulin regulated spectrin associated protein 1)
- CENPO (centromere protein O)
- CNPY3 (canopy FGF signaling regulator 3)
- COL6A2 (collagen type VI alpha 2 chain)
- DBF4B (DBF4B-CDC7 kinase regulatory subunit)
- DDAH2 (DDAH family member 2, ADMA-independent)
- DDIT3 (DNA damage inducible transcript 3)
- DLG5 (discs large MAGUK scaffold protein 5)
- DNAJC4 (DnaJ heat shock protein family (Hsp40) member C4)
- DVL3 (dishevelled segment polarity protein 3)
- EEF1D (eukaryotic translation elongation factor 1 delta)
- EPN1 (epsin 1)
- ERN2 (endoplasmic reticulum to nucleus signaling 2)
- FBXO42 (F-box protein 42)
- FOLR1 (folate receptor alpha)
- FOSL1 (FOS like 1, AP-1 transcription factor subunit)
- FUT7 (fucosyltransferase 7)
- GATA2 (GATA binding protein 2)
- GFOD2 (Gfo/Idh/MocA-like oxidoreductase domain containing 2)
- GLS2 (glutaminase 2)
- GNA12 (G protein subunit alpha 12)
- GNAI2 (G protein subunit alpha i2)
- GPC1 (glypican 1)
- GRK6 (G protein-coupled receptor kinase 6)
- GTF2F1 (general transcription factor IIF subunit 1)
- HLA-G (major histocompatibility complex, class I, G)
- HPS1 (HPS1 biogenesis of lysosomal organelles complex 3 subunit 1)
- ICAM1 (intercellular adhesion molecule 1)
- KDM4A (lysine demethylase 4A)
- KLHL25 (kelch like family member 25)
- KLHL36 (kelch like family member 36)
- KRT6B (keratin 6B)
- L3MBTL1 (L3MBTL histone methyl-lysine binding protein 1)
- LMTK1 (lemur tail kinase 1)
- MAPK8IP2 (mitogen-activated protein kinase 8 interacting protein 2)
- MUL1 (mitochondrial E3 ubiquitin protein ligase 1)
- MYO1C (myosin IC)
- N4BP2L1 (NEDD4 binding protein 2 like 1)
- NIPAL2 (NIPA like domain containing 2)
- NKTR (natural killer cell triggering receptor)
- NPRL2 (NPR2 like, GATOR1 complex subunit)
- NUDT2 (nudix hydrolase 2)
- OGFR (opioid growth factor receptor)
- PCSK7 (proprotein convertase subtilisin/kexin type 7)
- PELP1 (proline, glutamate and leucine rich protein 1)
- PKIG (cAMP-dependent protein kinase inhibitor gamma)
- PLCD1 (phospholipase C delta 1)
- PLXND1 (plexin D1)
- PPIE (peptidylprolyl isomerase E)
- PPIL2 (peptidylprolyl isomerase like 2)
- PRKAR1B (protein kinase cAMP-dependent type I regulatory subunit beta)
- PSME3IP1 (proteasome activator subunit 3 interacting protein 1)
- PTCRA (pre T cell antigen receptor alpha)
- RBBP5 (RB binding protein 5, histone lysine methyltransferase complex subunit)
- RBBP6 (RB binding protein 6, ubiquitin ligase)
- RMND5A (required for meiotic nuclear division 5 homolog A)
- ROBO4 (roundabout guidance receptor 4)
- RXRA (retinoid X receptor alpha)
- SH2D3A (SH2 domain containing 3A)
- SIRT5 (sirtuin 5)
- SLC11A1 (solute carrier family 11 member 1)
- SLC19A1 (solute carrier family 19 member 1)
- SMARCC2 (SWI/SNF related BAF chromatin remodeling complex subunit C2)
- SMUG1 (single-strand-selective monofunctional uracil-DNA glycosylase 1)
- STK11 (serine/threonine kinase 11)
- TFE3 (transcription factor binding to IGHM enhancer 3)
- TMED9 (transmembrane p24 trafficking protein 9)
- TMUB2 (transmembrane and ubiquitin like domain containing 2)
- TRAF4 (TNF receptor associated factor 4)
- TRPV6 (transient receptor potential cation channel subfamily V member 6)
- UBE2NL (ubiquitin conjugating enzyme E2 N like (gene/pseudogene))
- UBQLN4 (ubiquilin 4)
- WDR46 (WD repeat domain 46)
- WDTC1 (WD and tetratricopeptide repeats 1)
- XPNPEP3 (X-prolyl aminopeptidase 3)
- YIPF2 (Yip1 domain family member 2)
- ZBTB17 (zinc finger and BTB domain containing 17)
- ZMYND8 (zinc finger MYND-type containing 8)
- ZNF335 (zinc finger protein 335)
- ZNF444 (zinc finger protein 444)
- ZNF592 (zinc finger protein 592)
- ZNF652 (zinc finger protein 652)

Decreased expression (100):
- AGPAT5 (1-acylglycerol-3-phosphate O-acyltransferase 5)
- AMN (amnion associated transmembrane protein)
- ANKFY1 (ankyrin repeat and FYVE domain containing 1)
- ANKRD27 (ankyrin repeat domain 27)
- ANKRD40 (ankyrin repeat domain 40)
- AP5M1 (adaptor related protein complex 5 subunit mu 1)
- ARHGEF17 (Rho guanine nucleotide exchange factor 17)
- ARNT2 (aryl hydrocarbon receptor nuclear translocator 2)
- ASAP2 (ArfGAP with SH3 domain, ankyrin repeat and PH domain 2)
- ATG2A (autophagy related 2A)
- ATOX1 (antioxidant 1 copper chaperone)
- ATP6V1G1 (ATPase H+ transporting V1 subunit G1)
- BRD7 (bromodomain containing 7)
- CALCOCO1 (calcium binding and coiled-coil domain 1)
- CAMLG (calcium modulating ligand)
- CBX4 (chromobox 4)
- CDC7 (cell division cycle 7)
- CDC73 (cell division cycle 73)
- CDK5RAP1 (CDK5RAP1 mitochondrial tRNA methylthiotransferase)
- CEBPA (CCAAT enhancer binding protein alpha)
- CIC (capicua transcriptional repressor)
- CLEC16A (C-type lectin domain containing 16A)
- COQ6 (coenzyme Q6, monooxygenase)
- CRYL1 (crystallin lambda 1)
- CYP27B1 (cytochrome P450 family 27 subfamily B member 1)
- DENR (density regulated re-initiation and release factor)
- DGKD (diacylglycerol kinase delta)
- DHDDS (dehydrodolichyl diphosphate synthase subunit)
- DPH2 (diphthamide biosynthesis 2)
- DYNC1LI1 (dynein cytoplasmic 1 light intermediate chain 1)
- ENAH (ENAH actin regulator)
- EPHA2 (EPH receptor A2)
- EZH2 (enhancer of zeste 2 polycomb repressive complex 2 subunit)
- FABP5 (fatty acid binding protein 5)
- FAM193A (family with sequence similarity 193 member A)
- FANCG (FA complementation group G)
- FBXL14 (F-box and leucine rich repeat protein 14)
- GALNT14 (polypeptide N-acetylgalactosaminyltransferase 14)
- GGNBP2 (gametogenetin binding protein 2)
- GOLPH3 (golgi phosphoprotein 3)
- GPHN (gephyrin)
- GTF2H5 (general transcription factor IIH subunit 5)
- HACD1 (3-hydroxyacyl-CoA dehydratase 1)
- HLA-DMB (major histocompatibility complex, class II, DM beta)
- ID3 (inhibitor of DNA binding 3)
- IGF2BP2 (insulin like growth factor 2 mRNA binding protein 2)
- IRX4 (iroquois homeobox 4)
- ITPKC (inositol-trisphosphate 3-kinase C)
- KCNS1 (potassium voltage-gated channel modifier subfamily S member 1)
- KCTD9 (potassium channel tetramerization domain containing 9)
- KIF20B (kinesin family member 20B)
- KLF3 (KLF transcription factor 3)
- KRCC1 (lysine rich coiled-coil 1)
- LRIG2 (leucine rich repeats and immunoglobulin like domains 2)
- MAN2A1 (mannosidase alpha class 2A member 1)
- MEIS3P1 (Meis homeobox 3 pseudogene 1)
- MGP (matrix Gla protein)
- NPY1R (neuropeptide Y receptor Y1)
- OAT (ornithine aminotransferase)
- PCNP (PEST proteolytic signal containing nuclear protein)
- PHLDA2 (pleckstrin homology like domain family A member 2)
- POU2F1 (POU class 2 homeobox 1)
- PTPN3 (protein tyrosine phosphatase non-receptor type 3)
- PWP2 (PWP2 small subunit processome component)
- RBM14 (RNA binding motif protein 14)
- RBM15B (RNA binding motif protein 15B)
- RBM6 (RNA binding motif protein 6)
- REV3L (REV3 like, DNA directed polymerase zeta catalytic subunit)
- RNF111 (ring finger protein 111)
- SCMH1 (Scm polycomb group protein homolog 1)
- SCML2 (Scm polycomb group protein like 2)
- SESN1 (sestrin 1)
- SHPK (sedoheptulokinase)
- SLC19A2 (solute carrier family 19 member 2)
- SLC25A28 (solute carrier family 25 member 28)
- SLC8B1 (solute carrier family 8 member B1)
- SMU1 (SMU1 DNA replication regulator and spliceosomal factor)
- TBCC (tubulin folding cofactor C)
- TCFL5 (transcription factor like 5)
- TENT5A (terminal nucleotidyltransferase 5A)
- TGFBI (transforming growth factor beta induced)
- TLCD3A (TLC domain containing 3A)
- TLN1 (talin 1)
- TMEM123 (transmembrane protein 123)
- TOE1 (target of EGR1, exonuclease)
- TOR1B (torsin family 1 member B)
- TPCN1 (two pore segment channel 1)
- TRMT11 (tRNA methyltransferase 11)
- TSLIG2 (tRNA splicing ligase complex subunit 2)
- TSPYL4 (TSPY like 4)
- UBE2V2 (ubiquitin conjugating enzyme E2 V2)
- UNKL (unk like zinc finger)
- URB2 (URB2 ribosome biogenesis homolog)
- USB1 (U6 snRNA biogenesis phosphodiesterase 1)
- USP8 (ubiquitin specific peptidase 8)
- WDR44 (WD repeat domain 44)
- YBX2 (Y-box binding protein 2)
- ZBTB22 (zinc finger and BTB domain containing 22)
- ZC3H7A (zinc finger CCCH-type containing 7A)
- ZNF195 (zinc finger protein 195)
